Gene set: 6hr cyclophosphamide
Species: Rattus norvegicus
Database: Enrichr library TG GATES 2020
Set type: genes differentially expressed in rat or human cells and tissues after a compound
Resource: https://toxico.nibiohn.go.jp/english/

Genes (170):
Abcb1a, Abcc3, Abcd2, Abhd2, Ablim3, Abtb3, Adamts7, Akr1b7, Akr1c14, ALDR5, Als2cl, Dao, Por, Arhgap26, Arhgef19, Asap2, Atp11a, Atxn7l1, Ca3, Ccnd1, Ccng2, Cd14, Cd63, Cdc50b, Cers6,
Cgn, Chmp4c, Cldn25, Cmtm6, Ctps1, Cux2, Cyp2d4, Dhcr7, Dhrs7, Dnaaf9, Dusp1, Epb41l1, F8, Fahd1, Fam149a, Fchsd2, Foxp1, Fzd4, Gldc, Gnl3, Gprc5c, Grhl3, Hamp, Harbi1, Hes6,
Hmgcr, Hmox1, Hnrnpu, Hopx, Hycc2, Iars1, Id4, Inhbe, Itga6, Kank2, Ldaf1, Lims2, LOC100912031, LOC100912093, LOC100912151, LOC100912167, LOC102555400, Ly6al, Lyst, Madd, Magi3, Map2k6, Mecom, Mest, Mlc1,
Mrpl47, Mt2, Mthfr, Myo10, Nampt, Nav2, Ndufaf4, Noc2l, Nop58, Nox4, Nsun4, Olr59, Pabpn1, Pdcd4, Pdp2, Phgdh, Phldb2, Pik3c2g, Pip4p2, Pkdcc, Pla2g12a, Plcxd2, Pld1, Plxna2, Polr1e,
Poteml2, Ppan, Ppat, Ppp2r1b, Ppp2r5e, Pprc1, Prlr, Prss32, Psat1, Ptpn1, Ptprm, R3hdm2, Ramac, Rb1, Rbm39, Rbm5, Rell1, Riox1, Rpf2, RT1-Ba, RT1-CE16, RT1-Db1, Rtn4rl1, Shank2, Sik2,
Slc10a2, Slc13a4, Slc1a4, Slc22a30, Slc22a5, Slc22a8, Slc29a1, Slc3a2, Slc7a1, Slfn3, Smad3, Sparcl1, Spink1, Spon2, St3gal1, Stac3, Stat3, Sult2a6, Tcf7l2, Tef, Timm8a1, Tmcc3, Tmem144, Tmem64, Tom1l2,
Tppp, Trib3, Trim2, Trim24, Trim36, Trmt61a, Tsku, Ttc8, Tubb2a, Ube2g2, Ugt2b34, Vav2, Veph1, Vgll4, Vps13c, Wdr43, Zeb2, Zfp385b, Zfp420, ZFP750
